Organism: Homo sapiens
Source: Harmonizome dataset Tahoe Therapeutics Tahoe 100M Perturbation Atlas
Set type: drug perturbation
Association: gene-drug perturbation associations by differential expression of gene following drug perturbation
Measurement: gene expression by RNA-seq

Increased expression (100):
- HSP90AB1 (heat shock protein 90 alpha family class B member 1)
- CD109 (CD109 molecule)
- FN1 (fibronectin 1)
- PABPC1 (poly(A) binding protein cytoplasmic 1)
- CDC73 (cell division cycle 73)
- ASPH (aspartate beta-hydroxylase)
- P4HA1 (prolyl 4-hydroxylase subunit alpha 1)
- KMT2C (lysine methyltransferase 2C)
- CALU (calumenin)
- UBR5 (ubiquitin protein ligase E3 component n-recognin 5)
- ACTG1 (actin gamma 1)
- SRPK2 (SRSF protein kinase 2)
- COPA (coat protein complex I subunit alpha)
- APP (amyloid beta precursor protein)
- NBAS (NBAS subunit of NRZ tethering complex)
- ENO1 (enolase 1)
- UBE2H (ubiquitin conjugating enzyme E2 H)
- INSIG1 (insulin induced gene 1)
- NPM1 (nucleophosmin 1)
- FMNL2 (formin like 2)
- EPS8 (EGFR pathway substrate 8, signaling adaptor)
- OGA (O-GlcNAcase)
- DCBLD2 (discoidin, CUB and LCCL domain containing 2)
- EGLN1 (egl-9 family hypoxia inducible factor 1)
- SFTPA2 (surfactant protein A2)
- PTK2 (protein tyrosine kinase 2)
- ACSL3 (acyl-CoA synthetase long chain family member 3)
- PTTG1IP (PTTG1 interacting protein)
- AFDN (afadin, adherens junction formation factor)
- PGK1 (phosphoglycerate kinase 1)
- GOLGA4 (golgin A4)
- TPR (translocated promoter region, nuclear basket protein)
- ATP2B1 (ATPase plasma membrane Ca2+ transporting 1)
- IGF1R (insulin like growth factor 1 receptor)
- WDR45B (WD repeat domain 45B)
- RBM33 (RNA binding motif protein 33)
- CUL3 (cullin 3)
- RBPJ (recombination signal binding protein for immunoglobulin kappa J region)
- HSP90B1 (heat shock protein 90 beta family member 1)
- GBE1 (1,4-alpha-glucan branching enzyme 1)
- SPTBN1 (spectrin beta, non-erythrocytic 1)
- HELZ (helicase with zinc finger)
- VMP1 (vacuole membrane protein 1)
- DSCAM (DS cell adhesion molecule)
- SPAG9 (sperm associated antigen 9)
- MKLN1 (muskelin 1)
- PDIA4 (protein disulfide isomerase family A member 4)
- ARRDC3 (arrestin domain containing 3)
- FYN (FYN proto-oncogene, Src family tyrosine kinase)
- PUM2 (pumilio RNA binding family member 2)
- PCBP2 (poly(rC) binding protein 2)
- ZNF292 (zinc finger protein 292)
- KMT2E (lysine methyltransferase 2E (inactive))
- ITPR1 (inositol 1,4,5-trisphosphate receptor type 1)
- SETD5 (SET domain containing 5)
- CANX (calnexin)
- COG5 (component of oligomeric golgi complex 5)
- NAV2 (neuron navigator 2)
- HSPA5 (heat shock protein family A (Hsp70) member 5)
- SLC2A3 (solute carrier family 2 member 3)
- FBXO7 (F-box protein 7)
- CNOT4 (CCR4-NOT transcription complex subunit 4)
- PACSIN2 (protein kinase C and casein kinase substrate in neurons 2)
- ESYT2 (extended synaptotagmin 2)
- ZSWIM6 (zinc finger SWIM-type containing 6)
- PTPRJ (protein tyrosine phosphatase receptor type J)
- MDM2 (MDM2 proto-oncogene)
- NOS1AP (nitric oxide synthase 1 adaptor protein)
- ZC3H11A (zinc finger CCCH-type containing 11A)
- SLC5A3 (solute carrier family 5 member 3)
- ARIH1 (ariadne RBR E3 ubiquitin protein ligase 1)
- ERO1A (endoplasmic reticulum oxidoreductase 1 alpha)
- ANO6 (anoctamin 6)
- APLP2 (amyloid beta precursor like protein 2)
- SMURF1 (SMAD specific E3 ubiquitin protein ligase 1)
- RNF19A (ring finger protein 19A, RBR E3 ubiquitin protein ligase)
- YWHAG (tyrosine 3-monooxygenase/tryptophan 5-monooxygenase activation protein gamma)
- TPD52 (tumor protein D52)
- RAD23B (RAD23 nucleotide excision repair protein B)
- XPO1 (exportin 1)
- PNPLA8 (patatin like domain 8, phospholipase A2)
- NUP58 (nucleoporin 58)
- PDK3 (pyruvate dehydrogenase kinase 3)
- ZYX (zyxin)
- GDF15 (growth differentiation factor 15)
- RLF (RLF zinc finger)
- BTAF1 (B-TFIID TATA-box binding protein associated factor 1)
- NFAT5 (nuclear factor of activated T cells 5)
- MYO5A (myosin VA)
- FBXO42 (F-box protein 42)
- PJA2 (praja ring finger ubiquitin ligase 2)
- KTN1 (kinectin 1)
- LDHA (lactate dehydrogenase A)
- CSNK1A1 (casein kinase 1 alpha 1)
- AGAP1 (ArfGAP with GTPase domain, ankyrin repeat and PH domain 1)
- CAMSAP2 (calmodulin regulated spectrin associated protein family member 2)
- UHMK1 (U2AF homology motif kinase 1)
- RAB6A (RAB6A, member RAS oncogene family)
- ZNF654 (zinc finger protein 654)
- DYNC1H1 (dynein cytoplasmic 1 heavy chain 1)

Decreased expression (100):
- GAPDH (glyceraldehyde-3-phosphate dehydrogenase)
- VIM (vimentin)
- MT2A (metallothionein 2A)
- TMSB10 (thymosin beta 10)
- SERPINE2 (serpin family E member 2)
- RPLP1 (ribosomal protein lateral stalk subunit P1)
- FRMD4A (FERM domain containing 4A)
- IFI16 (interferon gamma inducible protein 16)
- IER3 (immediate early response 3)
- HLA-B (major histocompatibility complex, class I, B)
- MAGI2 (membrane associated guanylate kinase, WW and PDZ domain containing 2)
- IFITM3 (interferon induced transmembrane protein 3)
- S100A9 (S100 calcium binding protein A9)
- DCT (dopachrome tautomerase)
- CALD1 (caldesmon 1)
- IFI6 (interferon alpha inducible protein 6)
- RBMS3 (RNA binding motif single stranded interacting protein 3)
- GPC6 (glypican 6)
- CD74 (CD74 molecule)
- TNNC1 (troponin C1, slow skeletal and cardiac type)
- IFITM1 (interferon induced transmembrane protein 1)
- RPLP2 (ribosomal protein lateral stalk subunit P2)
- IMMP2L (inner mitochondrial membrane peptidase subunit 2)
- PCDH7 (protocadherin 7)
- IGFBP5 (insulin like growth factor binding protein 5)
- LMNA (lamin A/C)
- S100A10 (S100 calcium binding protein A10)
- GNAS (GNAS complex locus)
- WSB1 (WD repeat and SOCS box containing 1)
- LGALS1 (galectin 1)
- EGR1 (early growth response 1)
- RPS19 (ribosomal protein S19)
- COL19A1 (collagen type XIX alpha 1 chain)
- FTL (ferritin light chain)
- RPS8 (ribosomal protein S8)
- NAV3 (neuron navigator 3)
- RPL35A (ribosomal protein L35a)
- NAMPT (nicotinamide phosphoribosyltransferase)
- TAGLN2 (transgelin 2)
- RPS29 (ribosomal protein S29)
- RPL19 (ribosomal protein L19)
- ZMYND8 (zinc finger MYND-type containing 8)
- RPS3 (ribosomal protein S3)
- ITPR2 (inositol 1,4,5-trisphosphate receptor type 2)
- TPT1 (tumor protein, translationally-controlled 1)
- LOC102724023 (glutamine amidotransferase class 1 domain containing 3B)
- RPL37A (ribosomal protein L37a)
- S100A6 (S100 calcium binding protein A6)
- RPL34 (ribosomal protein L34)
- HSPB1 (heat shock protein family B (small) member 1)
- MDGA2 (MAM domain containing glycosylphosphatidylinositol anchor 2)
- OXR1 (oxidation resistance 1)
- OSMR (oncostatin M receptor)
- HMGB1 (high mobility group box 1)
- MT1X (metallothionein 1X)
- RPS15 (ribosomal protein S15)
- RPL36 (ribosomal protein L36)
- MARCKS (myristoylated alanine rich protein kinase C substrate)
- PTMA (prothymosin alpha)
- RPS21 (ribosomal protein S21)
- RPL8 (ribosomal protein L8)
- IFITM2 (interferon induced transmembrane protein 2)
- RPL31 (ribosomal protein L31)
- RPS12 (ribosomal protein S12)
- PFN1 (profilin 1)
- RPS24 (ribosomal protein S24)
- ICAM1 (intercellular adhesion molecule 1)
- IGFBP2 (insulin like growth factor binding protein 2)
- RPL23 (ribosomal protein L23)
- RCAN1 (regulator of calcineurin 1)
- CEBPD (CCAAT enhancer binding protein delta)
- RPL28 (ribosomal protein L28)
- RPS5 (ribosomal protein S5)
- RPS27A (ribosomal protein S27a)
- GNB2 (G protein subunit beta 2)
- SEMA3A (semaphorin 3A)
- TANC2 (tetratricopeptide repeat, ankyrin repeat and coiled-coil containing 2)
- CD59 (CD59 molecule (CD59 blood group))
- CLEC1B (C-type lectin domain family 1 member B)
- ATP5F1E (ATP synthase F1 subunit epsilon)
- CD63 (CD63 molecule)
- RPL32 (ribosomal protein L32)
- NRG1 (neuregulin 1)
- RPS20 (ribosomal protein S20)
- COX4I1 (cytochrome c oxidase subunit 4I1)
- ITGB3BP (integrin subunit beta 3 binding protein)
- RPS6 (ribosomal protein S6)
- RPL27 (ribosomal protein L27)
- SCFD2 (sec1 family domain containing 2)
- ADNP (activity dependent neuroprotector homeobox)
- PNRC1 (proline rich nuclear receptor coactivator 1)
- PTCHD4 (patched domain containing 4)
- KMT2A (lysine methyltransferase 2A)
- TIMP2 (TIMP metallopeptidase inhibitor 2)
- STAT1 (signal transducer and activator of transcription 1)
- RPL11 (ribosomal protein L11)
- NLGN1 (neuroligin 1)
- CUX1 (cut like homeobox 1)
- FOSL1 (FOS like 1, AP-1 transcription factor subunit)
- ETV1 (ETS variant transcription factor 1)

Set: Fedratinib (hydrochloride hydrate)_C32
Fedratinib (hydrochloride hydrate) perturbation in C32 cell line (Tahoe Therapeutics)
